Organism: Homo sapiens
Source: Enrichr library LINCS L1000 Chem Pert
Set type: genes differentially expressed after treatment with a drug or compound
Resource: https://clue.io/

Up-regulated or higher (18):
GARRE1, C1QB, ADM, MAGEA3, HLA-DRA, HMOX1, HLA-DPA1, IGKV4-1, MAGEA6, IGHM, LAPTM5, PHGDH, SEL1L3, C1QA, MAL, CA12, IGL, ANXA6

Down-regulated or lower (31):
- EREG (epiregulin)
- SOX9 (SRY-box transcription factor 9)
- IFITM3 (interferon induced transmembrane protein 3)
- SLC12A2 (solute carrier family 12 member 2)
- EPHB2 (EPH receptor B2)
- FGF13 (fibroblast growth factor 13)
- SC5D (sterol-C5-desaturase)
- CCL20 (C-C motif chemokine ligand 20)
- NR2F1 (nuclear receptor subfamily 2 group F member 1)
- TSPAN4 (tetraspanin 4)
- CDS1 (CDP-diacylglycerol synthase 1)
- RPS6KA5 (ribosomal protein S6 kinase A5)
- ALCAM (activated leukocyte cell adhesion molecule)
- SLC1A4 (solute carrier family 1 member 4)
- TCFL5 (transcription factor like 5)
- ENC1 (ectodermal-neural cortex 1)
- FLRT2 (fibronectin leucine rich transmembrane protein 2)
- UFM1 (ubiquitin fold modifier 1)
- TIAM1 (TIAM Rac1 associated GEF 1)
- FZD7 (frizzled class receptor 7)
- GLIPR1 (GLI pathogenesis related 1)
- SQLE (squalene epoxidase)
- EIF5A (eukaryotic translation initiation factor 5A)
- TIMP1 (TIMP metallopeptidase inhibitor 1)
- CEMIP (cell migration inducing hyaluronidase 1)
- LOXL1 (lysyl oxidase like 1)
- FAS (Fas cell surface death receptor)
- CCND2 (cyclin D2)
- SEMA3C (semaphorin 3C)
- AGPAT5 (1-acylglycerol-3-phosphate O-acyltransferase 5)
- DACH1 (dachshund family transcription factor 1)

Set: LJP005 MCF7 24H-neratinib-0.37
